Idoxuridine_CHP-212
Homo sapiens, Harmonizome dataset Tahoe Therapeutics Tahoe 100M Perturbation Atlas

Idoxuridine perturbation in CHP-212 cell line (Tahoe Therapeutics)

Set type: drug perturbation
Association: gene-drug perturbation associations by differential expression of gene following drug perturbation
Measurement: gene expression by RNA-seq

Increased expression (100):
- AKAP12 (A-kinase anchoring protein 12)
- DDX1 (DEAD-box helicase 1)
- FMN1 (formin 1)
- VIM (vimentin)
- NRG1 (neuregulin 1)
- HSP90AB1 (heat shock protein 90 alpha family class B member 1)
- PLAT (plasminogen activator, tissue type)
- PRKCA (protein kinase C alpha)
- DST (dystonin)
- NPM1 (nucleophosmin 1)
- PABPC1 (poly(A) binding protein cytoplasmic 1)
- FNDC3B (fibronectin type III domain containing 3B)
- NFAT5 (nuclear factor of activated T cells 5)
- NALF1 (NALCN channel auxiliary factor 1)
- LIMCH1 (LIM and calponin homology domains 1)
- DSCAM (DS cell adhesion molecule)
- PCBP2 (poly(rC) binding protein 2)
- EXT1 (exostosin glycosyltransferase 1)
- VCL (vinculin)
- GBE1 (1,4-alpha-glucan branching enzyme 1)
- PTPRD (protein tyrosine phosphatase receptor type D)
- SOS1 (SOS Ras/Rac guanine nucleotide exchange factor 1)
- HNRNPA2B1 (heterogeneous nuclear ribonucleoprotein A2/B1)
- ITPRID2 (ITPR interacting domain containing 2)
- MAP1B (microtubule associated protein 1B)
- PSD3 (pleckstrin and Sec7 domain containing 3)
- AHNAK (AHNAK nucleoprotein)
- PGK1 (phosphoglycerate kinase 1)
- ASPH (aspartate beta-hydroxylase)
- SPTBN1 (spectrin beta, non-erythrocytic 1)
- TLE4 (TLE family member 4, transcriptional corepressor)
- FNDC3A (fibronectin type III domain containing 3A)
- LGR5 (leucine rich repeat containing G protein-coupled receptor 5)
- FAM13A (family with sequence similarity 13 member A)
- APP (amyloid beta precursor protein)
- EFNA5 (ephrin A5)
- CANX (calnexin)
- B2M (beta-2-microglobulin)
- HERC4 (HECT and RLD domain containing E3 ubiquitin protein ligase 4)
- AHR (aryl hydrocarbon receptor)
- TPST1 (tyrosylprotein sulfotransferase 1)
- ASCC3 (activating signal cointegrator 1 complex subunit 3)
- AGAP1 (ArfGAP with GTPase domain, ankyrin repeat and PH domain 1)
- BPTF (bromodomain PHD finger transcription factor)
- FN1 (fibronectin 1)
- PTPRM (protein tyrosine phosphatase receptor type M)
- MEIS2 (Meis homeobox 2)
- LRRFIP1 (LRR binding FLII interacting protein 1)
- SPAG9 (sperm associated antigen 9)
- NF1 (neurofibromin 1)
- SLC25A37 (solute carrier family 25 member 37)
- SCD (stearoyl-CoA desaturase)
- LPIN1 (lipin 1)
- P4HA1 (prolyl 4-hydroxylase subunit alpha 1)
- NUFIP2 (nuclear FMR1 interacting protein 2)
- MYO6 (myosin VI)
- AEBP2 (AE binding protein 2)
- EEF2 (eukaryotic translation elongation factor 2)
- CD55 (CD55 molecule (Cromer blood group))
- CSDE1 (cold shock domain containing E1)
- RASSF8 (Ras association domain family member 8)
- AUTS2 (activator of transcription and developmental regulator AUTS2)
- ZFC3H1 (zinc finger C3H1-type containing)
- BNIP3 (BCL2 interacting protein 3)
- PRRC2C (proline rich coiled-coil 2C)
- TCF7L2 (transcription factor 7 like 2)
- PCBP3 (poly(rC) binding protein 3)
- HSP90B1 (heat shock protein 90 beta family member 1)
- LSAMP (limbic system associated membrane protein)
- STAT3 (signal transducer and activator of transcription 3)
- NBEA (neurobeachin)
- SIK2 (salt inducible kinase 2)
- YEATS2 (YEATS domain containing 2)
- ANTXR1 (ANTXR cell adhesion molecule 1)
- EIF4A2 (eukaryotic translation initiation factor 4A2)
- NUCKS1 (nuclear casein kinase and cyclin dependent kinase substrate 1)
- WDR45B (WD repeat domain 45B)
- IGF1R (insulin like growth factor 1 receptor)
- RPS4Y1 (ribosomal protein S4 Y-linked 1)
- ENO1 (enolase 1)
- IGF2BP3 (insulin like growth factor 2 mRNA binding protein 3)
- LINGO2 (leucine rich repeat and Ig domain containing 2)
- CALD1 (caldesmon 1)
- FRMD4A (FERM domain containing 4A)
- CTNNA1 (catenin alpha 1)
- PPFIBP1 (PPFIB scaffold protein 1)
- OGA (O-GlcNAcase)
- TANC2 (tetratricopeptide repeat, ankyrin repeat and coiled-coil containing 2)
- PCM1 (pericentriolar material 1)
- NAP1L1 (nucleosome assembly protein 1 like 1)
- MSI2 (musashi RNA binding protein 2)
- COL4A1 (collagen type IV alpha 1 chain)
- CALU (calumenin)
- HDLBP (high density lipoprotein binding protein)
- USP34 (ubiquitin specific peptidase 34)
- ERRFI1 (ERBB receptor feedback inhibitor 1)
- POFUT4 (protein O-fucosyltransferase 4)
- TAS2R14 (taste 2 receptor member 14)
- KTN1 (kinectin 1)
- MYCN (MYCN proto-oncogene, bHLH transcription factor)

Decreased expression (100):
IGF2, RPLP1, RPL35A, RPL34, ANKS1B, PCDH9, LMNA, ACBD3, POLR2A, CDC27, TSC22D2, PPM1D, HMGB1, SLC39A14, RPS24, EPS8, LRFN5, ZFAND5, RPL36, CDH10, FOXN2, TRA2A, KCNIP4, SUMF1, CDK8,
HMGA1, FDPS, MAPK8, DHX9, RPS10, TAX1BP1, PCDH10, NRIP1, SLMAP, MXD1, NKTR, ARID4A, GATA3, POTEF, NFKBIA, FOXK2, ITGA1, NRF1, S100A9, RAD23B, MRTFA, TNFRSF10B, RPL22L1, TMSB4X, OAZ1,
YLPM1, GNG2, LRRC23, HNRNPK, RNF150, CA5B, RPL27A, RPL23, UBL5, SSBP2, BLZF1, TBK1, RPS25, RBM8A, MED26, THRA, G2E3, RPS21, EPC1, GOLIM4, ZC3HAV1, GTF2A2, TSEN2, RPL35, EGLN1,
RPS6, PLEKHA4, TNRC6C, SAP130, JMJD1C, UNC13B, PIM3, MX1, ZCCHC8, FAM168A, YARS1, HLA-A, PI4KB, ID2, UTP23, ACIN1, ATP5F1B, PDCD7, COLEC11, HIBADH, RPL19, ASTN2, PCSK1N, PSMA1, AFTPH
